# Pasireotide (acetate)_NCI-H661

Organism: Homo sapiens
Source: Harmonizome dataset Tahoe Therapeutics Tahoe 100M Perturbation Atlas
Set type: drug perturbation
Association: gene-drug perturbation associations by differential expression of gene following drug perturbation
Measurement: gene expression by RNA-seq

Pasireotide (acetate) perturbation in NCI-H661 cell line (Tahoe Therapeutics)

Increased expression (100):
- COL11A1 (collagen type XI alpha 1 chain)
- UACA (uveal autoantigen with coiled-coil domains and ankyrin repeats)
- CADM2 (cell adhesion molecule 2)
- RBMS3 (RNA binding motif single stranded interacting protein 3)
- NTM (neurotrimin)
- PCLO (piccolo presynaptic cytomatrix protein)
- ERBB4 (erb-b2 receptor tyrosine kinase 4)
- ADGRL2 (adhesion G protein-coupled receptor L2)
- RPS6 (ribosomal protein S6)
- RALGAPA1 (Ral GTPase activating protein catalytic subunit alpha 1)
- SNX6 (sorting nexin 6)
- B2M (beta-2-microglobulin)
- PARD3B (par-3 family cell polarity regulator beta)
- ITGAV (integrin subunit alpha V)
- PRRC2C (proline rich coiled-coil 2C)
- CTNNA3 (catenin alpha 3)
- WSB1 (WD repeat and SOCS box containing 1)
- VPS13B (vacuolar protein sorting 13 homolog B)
- RPS12 (ribosomal protein S12)
- SAMD4A (sterile alpha motif domain containing 4A)
- ZC3HAV1 (zinc finger CCCH-type containing, antiviral 1)
- PRTG (protogenin)
- BMPR2 (bone morphogenetic protein receptor type 2)
- NFKBIA (NFKB inhibitor alpha)
- PGK1 (phosphoglycerate kinase 1)
- NCAM2 (neural cell adhesion molecule 2)
- AKAP9 (A-kinase anchoring protein 9)
- ATXN2 (ataxin 2)
- PABPC1 (poly(A) binding protein cytoplasmic 1)
- HCN1 (hyperpolarization activated cyclic nucleotide gated potassium channel 1)
- GPC4 (glypican 4)
- KMT2C (lysine methyltransferase 2C)
- USP34 (ubiquitin specific peptidase 34)
- TOP2A (DNA topoisomerase II alpha)
- PRKD1 (protein kinase D1)
- RPS2 (ribosomal protein S2)
- BNIP3 (BCL2 interacting protein 3)
- SEMA3C (semaphorin 3C)
- BPTF (bromodomain PHD finger transcription factor)
- TENM3 (teneurin transmembrane protein 3)
- NFAT5 (nuclear factor of activated T cells 5)
- SRRM1 (serine and arginine repetitive matrix 1)
- RPS6KC1 (ribosomal protein S6 kinase C1)
- CTNNA2 (catenin alpha 2)
- GATAD2B (GATA zinc finger domain containing 2B)
- ADGRV1 (adhesion G protein-coupled receptor V1)
- CSNK1A1 (casein kinase 1 alpha 1)
- ATRX (ATRX chromatin remodeler)
- AFF1 (ALF transcription elongation factor 1)
- RASAL2 (RAS protein activator like 2)
- LAMC1 (laminin subunit gamma 1)
- MTHFD1L (methylenetetrahydrofolate dehydrogenase (NADP+ dependent) 1 like)
- KDM6A (lysine demethylase 6A)
- DST (dystonin)
- SOS1 (SOS Ras/Rac guanine nucleotide exchange factor 1)
- SMARCA5 (SNF2 related chromatin remodeling ATPase 5)
- MBD5 (methyl-CpG binding domain protein 5)
- NHSL1 (NHS like 1)
- CDH10 (cadherin 10)
- UBE2K (ubiquitin conjugating enzyme E2 K)
- DSCAM (DS cell adhesion molecule)
- FNDC3A (fibronectin type III domain containing 3A)
- RIGI (RNA sensor RIG-I)
- TJP1 (tight junction protein 1)
- SLC2A13 (solute carrier family 2 member 13)
- UTRN (utrophin)
- TTC28 (tetratricopeptide repeat domain 28)
- KMT2E (lysine methyltransferase 2E (inactive))
- SRPK2 (SRSF protein kinase 2)
- PRPF40A (pre-mRNA processing factor 40A)
- GULP1 (GULP PTB domain containing engulfment adaptor 1)
- PUM2 (pumilio RNA binding family member 2)
- PDS5B (PDS5 cohesin associated factor B)
- SEMA3A (semaphorin 3A)
- HYCC1 (hyccin PI4KA lipid kinase complex subunit 1)
- RAB6A (RAB6A, member RAS oncogene family)
- ISG15 (ISG15 ubiquitin like modifier)
- COL3A1 (collagen type III alpha 1 chain)
- ADGRL3 (adhesion G protein-coupled receptor L3)
- PLCB4 (phospholipase C beta 4)
- SBNO1 (strawberry notch homolog 1)
- RAPGEF2 (Rap guanine nucleotide exchange factor 2)
- WAC (WW domain containing adaptor with coiled-coil)
- DCBLD2 (discoidin, CUB and LCCL domain containing 2)
- PBX3 (PBX homeobox 3)
- WWC2 (WW and C2 domain containing 2)
- CD2AP (CD2 associated protein)
- PTEN (phosphatase and tensin homolog)
- AUH (AU RNA binding methylglutaconyl-CoA hydratase)
- PCDH9 (protocadherin 9)
- KCTD16 (potassium channel tetramerization domain containing 16)
- HSPA9 (heat shock protein family A (Hsp70) member 9)
- CSRNP3 (cysteine and serine rich nuclear protein 3)
- FBXO11 (F-box protein 11)
- SPAG9 (sperm associated antigen 9)
- GSE1 (Gse1 coiled-coil protein)
- RREB1 (ras responsive element binding protein 1)
- HNRNPC (heterogeneous nuclear ribonucleoprotein C)
- GREB1L (GREB1 like retinoic acid receptor coactivator)
- FAF1 (Fas associated factor 1)

Decreased expression (100):
HSPA5, THBS1, GPC3, VIM, TMSB4X, HSPD1, PEG10, ACTN4, HNRNPA2B1, SLC5A3, ZNF292, AHNAK, IGF1R, DNAJC1, EMP1, SEMA3D, ACTG1, CAVIN1, SORBS2, MDN1, HSP90AA1, PLPP1, RPS16, ROBO1, CAPN2,
HNRNPL, MNAT1, MYO10, LRPPRC, VGLL3, HMGB1, SHROOM3, CLTC, RPL19, EAPP, TRIO, RERE, AFF4, SLC38A2, YES1, USP3, RPL7, PROS1, LIN28B, QKI, CERT1, DEK, GLS2, PRKDC, MATR3,
HSP90B1, ANXA2, EPB41L2, HSPH1, NDFIP1, FSCN1, R3HDM1, SEMA3E, BAZ1A, PPP1R12A, FLNA, CXADR, ATP5F1E, SPDYA, CDK12, PA2G4, EIF4A1, S100A10, WDR70, COL5A2, EXOC4, CALM2, CABLES1, STAU1, CAMKMT,
RPS21, PRELID2, CDC50A, ARL6IP1, RTN4, ARF1, AFDN, FNBP1L, TPR, EXT1, SLC39A10, BZW1, CSE1L, ATG5, ZNF217, TMEM123, NF1, SRSF7, RPL38, PPP2CB, SERBP1, POLR2A, MRPS6, ITGB1, EZH2
